Set: BRD-K02708799_GSK-1059615_HEPG2_24_h_3.33_um
Species: Homo sapiens
Database: Harmonizome dataset LINCS L1000 CMAP Signatures of Differentially Expressed Genes for Small Molecules
Set type: small molecule perturbation
Association: gene-small molecule associations by differential expression of gene following small molecule perturbation
Measurement: gene expression by L1000 assay

Increased expression (244):
COBL, PCMTD2, LGALS8, MYO6, PDGFRL, AUH, SEMA3B, SATB1, HDAC6, ASPN, GPR137B, SEZ6L2, ABCC3, SULT1A1, PKN1, SYT1, ACVR1, TGFBR2, CFTR, ZBTB38, SLC26A2, ACTN4, TNFSF4, TPD52, PDZK1IP1,
PDE4A, FOXN3, KRT81, CDH17, SFRP1, TM4SF20, MPST, SPATA20, PSPH, MAGED2, NKTR, AGTR1, LY75, GDPD5, IGFBP1, PLCB4, GSN, PDLIM5, FABP1, GUSBP11, ASAP2, FAXDC2, MXRA5, STC2, EPCAM,
ABCC5, HNRNPD, COLEC12, YPEL5, ERBB2, TWF2, CAPG, H1-0, MAF, SRC, WSB1, CXCL14, PNMA8A, DUSP6, SOX10, CEACAM5, ERBB3, CAVIN2, SFRP4, CEACAM6, SERPINB9, DST, CP, CTSD, GSDMB,
CCN2, PPIE, RAB40B, UGDH, FGG, CPT1A, THBS1, ATP9A, CDK14, IRS1, VCAN, NIPSNAP1, PTGS1, CBS, CTBP2, PDGFC, OBSL1, SLC39A6, PLPP2, POU2AF1, SYNE2, GRN, SPOCK1, IGHD, ARG2,
APOD, GSTA4, TUG1, MAP1B, DAB2, CCL2, C2, TGM2, RALGAPA1, BDH1, COL18A1, TFAP2A, PYGL, PFKM, ITGB4, GSE1, APOA1, ANKRD36B, KCNS3, GCLC, IGHM, PTX3, SNHG32, ASRGL1, SPINT2,
EDN1, SCGB2A2, ETV5, ASS1, JMJD1C, MMP7, TRAF5, MGAT4B, CHGB, PAX5, ADAM10, TSPAN13, MAPKAPK2, TBC1D9B, CLDN3, SLC2A10, LTF, VPS13B, BEX1, TBC1D9, STK39, DDAH2, TCTA, APOE, MYH10,
TMT1A, CYBA, SLC7A11, CPS1, DACH1, PLAT, CYP2B7P, TNS3, GPC3, CHMP6, DNAJC12, MAOA, CCNG2, MYCL, GAS6, LOX, MMP11, ZMYND8, SHC1, GNG11, AGR2, PLXNB2, ZNF91, KLRK1, RNASE4,
GOLGA8H, LDOC1, LRP10, MTSS1, PDGFD, NR1D2, CTDSP2, AKR1C3, CTSZ, CST3, FOXO4, CTDSPL, MPDZ, CPD, KAZN, NT5E, PRAME, BCL6, SRPX, CDH1, EPS8, IFITM1, MAN2A1, IFI16, MFAP2,
ACOX2, OPN3, TLE2, ITPR2, SLC7A1, SORL1, DIPK1A, JUP, RBKS, CST1, SEMA3C, SLC11A2, TXNIP, MYLK, CST4, CRABP2, PAN2, THBS2, SELENBP1, UGT2B28, FGFR2, CCNB1IP1, STC1, NOP53, PDCD4,
DEPP1, PPM1H, NELL2, C1orf115, MARCKS, VGLL4, DDX3Y, COL11A1, WNK1, 1060P11.3, MAP4K4, SCNN1A, DEPTOR, OXTR, HSD17B11, EFS, PROM1, PCK2, TPP1

Decreased expression (252):
ACAT2, ACKR3, ADIRF, AK1, AK4, ALDH1A3, ALDOA, ALOX5, AMD1, ANXA2, ANXA6, APOO, ARPC5L, ATP5MC1, ATP5MG, BCLAF1, BIRC5, C1orf116, C7, CA12, CA2, CADM1, CALB1, CALM1, CASP7,
CCNA2, CCNB1, CCND2, CCNE2, CD24, CDC25A, CDC42, CDC6, CDK1, CFI, CHI3L1, CHORDC1, CILP, CKS2, CLC, CLU, COX6B1, CPA3, CSTA, CTSC, CXCL11, CYCS, DCN, DDIT4, DHCR7,
DHRS2, DMTF1, DMXL2, DNAJA1, EBP, EFEMP1, EIF1AX, EIF1AY, EIF4A1, EIF5A, ELANE, ELP1, ENC1, EPHA3, EREG, EZR, F3, FABP5, FABP7, FBN2, FDX1, FEN1, FGF13, FGFBP1, FHL1,
FKBP11, FKBP5, FOSL1, G0S2, G3BP1, GABPB1, GAL, GALNT3, GCH1, GCLM, GGH, GJA1, GLIPR1, GPI, GPM6B, GRWD1, GTPBP8, GUCY1A1, GYG1, HBB, HCAR3, HMGCS1, HOPX, HPGD, HSPB8,
HSPD1, ID1, ID3, IDH3A, IDI1, IL13RA2, ISL1, JAG1, JCHAIN, JMJD6, KCNE4, KDM5D, KIT, KLK10, KLK11, KRT10, KRT14, KRT17, KRT19, KRT6A, LAMP3, LMO4, LPL, LRRC59, LUM,
LYZ, MAB21L2, MAGEA1, MAGEA3, MAGEA6, MAL, MAOB, MAP2K3, MEIS2, MELK, MKNK1, MLLT11, MMP12, MPZL2, MREG, MRPL35, MRPS16, MRPS2, MSLN, MSMB, MSMO1, MYCBP, NAT1, NEBL, NETO2,
NKX3-1, NME1, NME5, NPY1R, NR1H2, NRIP1, NTRK2, NXT1, ODC1, OLFM1, PAICS, PBX3, PCP4, PDGFRA, PELI1, PENK, PGAM1, PGC, PGK1, PHB1, PHLDA1, PHLDA2, PKIA, PLN, PLOD2,
PNO1, PNP, POLE2, POLR2I, POP5, PRDX4, PRKCH, PRPS1, PSMA1, PTGDS, PUDP, PXMP2, RAB20, RAD51C, RBMS1, RFC3, RGS5, RHOC, RPIA, RRM2, RTN1, S100A10, S100A2, S100A4, S100A7,
S100A8, S100A9, SCD, SCG2, SCGB2A1, SDF2L1, SELL, SEPHS1, SERPINA1, SERPINB2, SERPINB3, SERPINE1, SERPINE2, SF3B5, SFN, SLC2A3, SLN, SPARCL1, SPEN, SPP1, SPRR1A, SPRR1B, SPRR3, SRGN, SRPRB,
SRSF2, STK17A, TAGLN, TAGLN2, TCF21, TFRC, TGFBI, THY1, TLK2, TM4SF1, TMEM100, TMEM97, TPSAB1, TPSB2, TRIP13, TUBA4A, TUBB2A, TUBB3, TUBB4B, UCHL1, UPP1, UQCRFS1, URI1, VDAC1, WDR77,
XIST, YME1L1
